Down-regulated Genes In R6/2 LNA-SCB Vs WT LNA-SCB Mice GSE85126
Homo sapiens, Enrichr library HDSigDB Human 2021

Study: GSE85126
Set type: gene signatures collected for Huntington's disease research
Resource: https://www.hdinhd.org/

Genes (390):
ABCC12 ABCC8 ABI3BP ABLIM2 ACKR2 ACTN2 ACVR1C ACVRL1 ADAMTS3 ADCY5 ADCY9 ADD2 ADORA2A ADRA2C AFF3 AGFG2 AGT AJM1 AKAP5 AKT3 ALDH1A1 ANKK1 ANKRD35 ANKS1B ANO3
AP1S1 ARHGAP20 ARHGAP33 ARHGEF39 ARHGEF9 ARID3B ARPP21 ASB11 ATF6 ATG9A ATP2B1 ATP2B2 ATP6V1C2 B3GNT2 BAALC BAIAP2 BAZ1A BCR BRMS1 BUB1B-PAK6 C2CD2L CA11 CACNA1H CACNB2 CACNG4
CALB1 CAMK1G CAMK2A CAMK2B CAMK2N1 CAMK4 CAMKK1 CAMKK2 CAMKV CAP2 CCL25 CCM2 CD4 CELF5 CHAT CHGB CHN1 CHRDL2 CHRFAM7A CHRNA7 CISH CNKSR2 CNR1 COA5 COBL
COCH CPNE5 CPNE9 CRABP2 CRACDL CRH CROCC CSDC2 CTTNBP2 CTXN1 CYLD CYP2A13 CYP2A6 CYP2A7 CYRIA DAGLA DCLK1 DCLK3 DDIT4L DDN DGAT2L6 DGKB DIRAS2 DLG2 DLGAP2
DLGAP3 DMKN DPY19L3 DRC1 DRD1 DRD2 DRD4 DUSP14 ECEL1 EFCC1 ELAPOR1 ELMOD1 EPHA10 EPOR ERVFRD-1 FAM163B FAM240A FAM78A FANCB FBXL16 FGF3 FLRT3 FNDC9 FRAS1 FST
GABRD GDPD5 GIPC2 GNAL GNB5 GNG7 GPR12 GPR26 GPR52 GPR6 GPR83 GPR88 GPRIN3 GPX6 GRIN2A GRIN2C GRM1 GRM3 GRM4 GRM5 GRPR GSG1L HBEGF HLF HOMER1
HPCA HRAS HRH3 HRK HSD11B1 HTR4 ICAM5 IER5L IGFBP6 IL17RC IL33 INF2 INHBA INPP4A INPP5J IPPK ITGA11 ITGA9 ITPKA ITPR1 IVNS1ABP JCAD JSRP1 KALRN KAZN
KCNAB1 KCNB1 KCNH3 KCNH4 KCNIP2 KCNQ2 KCNQ5 KCNS2 KCNT1 KCTD1 KCTD16 KCTD17 KDM4B KLF16 KRT10 KRT9 LINGO3 LMO2 LRRC10B LRRK2 LRRTM1 LYNX1 LYNX1-SLURP2 MADD MARCHF11
MAS1 MEI1 MGAT5B MLLT10 MUSK MXD1 MYH7 MYH7B MYO5B MYT1L NECAB2 NETO1 NETO2 NEU2 NGEF NOXRED1 NPAS2 NRN1L OBSCN ODF4 OPRD1 OPRK1 OR51F1 P3H1 PAK6
PARD3 PCP4 PCP4L1 PCSK2 PCSK9 PDE10A PDE1B PDE7B PDP1 PDZD2 PENK PFKP PGAM2 PHACTR1 PHEX PHYHIP PITPNM2 PITPNM3 PLCB1 PLEKHG4 PLK5 PLXDC1 PMEPA1 PPP1R16B PPP1R1A
PPP1R1B PPP1R7 PPP1R9A PPP2R3B PPP3CA PPP4R4 PRADC1 PRIMA1 PRKCB PRKCI PRKCZ PRMT8 PSD PTCH2 PTPN5 PTPN7 PTPRVP PWWP2B PWWP3A PXDN RAB40A RAB40AL RAB40B RAP1GAP RARB
RARRES1 RASD2 RASGEF1A RASGEF1B RASGRP1 RASL10A RBFOX1 RBP4 RCN1 REM2 RETN RGS11 RGS14 RGS4 RGS7BP RGS8 RGS9 RHOBTB2 RIN1 RNF207 RPL15 RPS6KA4 RRAGD RSPO1 RXRG
RYR1 RYR2 RYR3 SBSN SCN11A SCN4B SCUBE3 SEC14L1 SEC14L3 SEPTIN5 SERPIND1 SEZ6 SFTPC SH2D5 SH3RF2 SHANK3 SHISA7 SIPA1L1 SLC18A3 SLC24A4 SLC35E2A SLC35E2B SLC38A8 SLC4A11 SLC4A4
SLC5A7 SLC8A2 SLC9A5 SLIT3 SMARCA1 SMARCD3 SMPD3 SOHLH1 SORCS2 SOWAHA SPATA2L SPOCK3 SPRR1A SPRR1B ST8SIA3 STARD10 STK32A SUMO2 SUMO3 SYNDIG1L SYNE1 SYNPR SYT2 TACR1 TAMALIN
TBC1D30 TBC1D8 TBX22 TCF7 TDRP TESC THBS4 THSD7A TIAM2 TLE2 TMEM116 TMEM121B TMEM44 TMOD1 TMPRSS6 TMPRSS9 TNFRSF25 TNFRSF4 TRAIP TRANK1 TRH TRIB3 TRPC3 TRPC6 TSPAN2
TTLL11 TTYH1 UPB1 UTRN VRK1 WFS1 WNK4 WNT8B XKR8 ZFPM1 ZFYVE28 ZMAT4 ZNF180 ZP1 ZSWIM6
